Set: GSE239844 4 V 12 CRIZOTINIB HUMAN
Species: Homo sapiens
Database: Enrichr library RummaGEO DrugPerturbations 2025
Study: GSE239844
Set type: genes differentially expressed after treatment with a drug or compound
Resource: https://rummageo.com/

Up-regulated or higher (43):
F8A3, RNF216, FN1, RHOQ, RUNDC3A, ALOX12B, SNX13, ZNF655, LRCH2, IL13RA1, PLSCR4, QPCT, CNTNAP1, FKBP9, ZNF334, FBXO27, ZMAT1, NIPSNAP2, IGFBP1, HOXC6, BCHE, BCL11B, RGS10, NCF2, LY6K,
NINL, WIPF1, FAM199X, GSC, H2AC11, HNRNPC, MAP2K4, KIF3C, GNA12, SARDH, OGT, SSC4D, CACNA2D1, VOPP1, KLHL7, PDCD4, F8A2, GSDME

Down-regulated or lower (53):
- C8orf48 (chromosome 8 open reading frame 48)
- CDH4 (cadherin 4)
- CEP72 (centrosomal protein 72)
- CSDE1 (cold shock domain containing E1)
- DDX60 (DExD/H-box helicase 60)
- DNAJC11 (DnaJ heat shock protein family (Hsp40) member C11)
- DRD1 (dopamine receptor D1)
- E2F7 (E2F transcription factor 7)
- EIF2S3 (eukaryotic translation initiation factor 2 subunit gamma)
- ELOVL6 (ELOVL fatty acid elongase 6)
- EOMES (eomesodermin)
- ERG (ETS transcription factor ERG)
- FAM90A1 (family with sequence similarity 90 member A1)
- GNL3L (G protein nucleolar 3 like)
- H2BC12 (H2B clustered histone 12)
- HERC5 (HECT and RLD domain containing E3 ubiquitin protein ligase 5)
- IRS4 (insulin receptor substrate 4)
- KCTD8 (potassium channel tetramerization domain containing 8)
- KLRF1 (killer cell lectin like receptor F1)
- LDHA (lactate dehydrogenase A)
- LDHC (lactate dehydrogenase C)
- LRATD1 (LRAT domain containing 1)
- MACROH2A1 (macroH2A.1 histone)
- MACROH2A2 (macroH2A.2 histone)
- MAN1A2 (mannosidase alpha class 1A member 2)
- MBD1 (methyl-CpG binding domain protein 1)
- NCAPH2 (non-SMC condensin II complex subunit H2)
- NECTIN1 (nectin cell adhesion molecule 1)
- NUDC (nuclear distribution C, dynein complex regulator)
- PGP (phosphoglycolate phosphatase)
- PLAGL1 (PLAG1 like zinc finger 1)
- PRPF3 (pre-mRNA processing factor 3)
- PRPF38A (pre-mRNA processing factor 38A)
- PRPF38B (pre-mRNA processing factor 38B)
- PUSL1 (pseudouridine synthase like 1)
- RRP36 (ribosomal RNA processing 36)
- SARS1 (seryl-tRNA synthetase 1)
- SLAIN2 (SLAIN family member 2)
- SLC25A24 (solute carrier family 25 member 24)
- SSRP1 (structure specific recognition protein 1)
- SULT4A1 (sulfotransferase family 4A member 1)
- SYNM (synemin)
- TENT4A (terminal nucleotidyltransferase 4A)
- TMEM47 (transmembrane protein 47)
- TRIM26 (tripartite motif containing 26)
- TWIST1 (twist family bHLH transcription factor 1)
- UBE2J2 (ubiquitin conjugating enzyme E2 J2)
- VAT1L (vesicle amine transport 1 like)
- WDR17 (WD repeat domain 17)
- XPO7 (exportin 7)
- ZC3H18 (zinc finger CCCH-type containing 18)
- ZFP91 (ZFP91 zinc finger protein, atypical E3 ubiquitin ligase)
- ZNF214 (zinc finger protein 214)
